# pirlindole-3140

Organism: Homo sapiens
Source: Harmonizome dataset CMAP Signatures of Differentially Expressed Genes for Small Molecules
Set type: small molecule perturbation
Association: gene-small molecule associations by differential expression of gene following small molecule perturbation
Measurement: gene expression by microarray

Increased expression (99):
- ADAM12 (ADAM metallopeptidase domain 12)
- AFDN (afadin, adherens junction formation factor)
- AGRP (agouti related neuropeptide)
- AGT (angiotensinogen)
- AKAP8L (A-kinase anchoring protein 8 like)
- ANG (angiogenin)
- AP4S1 (adaptor related protein complex 4 subunit sigma 1)
- AQP7 (aquaporin 7)
- BMERB1 (bMERB domain containing 1)
- BTF3P11 (basic transcription factor 3 pseudogene 11)
- CACNA1G (calcium voltage-gated channel subunit alpha1 G)
- CASZ1 (castor zinc finger 1)
- CBFA2T2 (CBFA2/RUNX1 partner transcriptional co-repressor 2)
- CCDC71 (coiled-coil domain containing 71)
- CELSR3 (cadherin EGF LAG seven-pass G-type receptor 3)
- CHD5 (chromodomain helicase DNA binding protein 5)
- CHRNA10 (cholinergic receptor nicotinic alpha 10 subunit)
- CLCA1 (chloride channel accessory 1)
- COL6A1 (collagen type VI alpha 1 chain)
- COPE (coat protein complex I subunit epsilon)
- CR1 (complement C3b/C4b receptor 1 (Knops blood group))
- CRYM (crystallin mu)
- CTLA4 (cytotoxic T-lymphocyte associated protein 4)
- DCAF4 (DDB1 and CUL4 associated factor 4)
- DNAJC16 (DnaJ heat shock protein family (Hsp40) member C16)
- DPF1 (double PHD fingers 1)
- ENDOD1 (endonuclease domain containing 1)
- EPM2A (EPM2A glucan phosphatase, laforin)
- EPS15L1 (epidermal growth factor receptor pathway substrate 15 like 1)
- EXPH5 (exophilin 5)
- F5 (coagulation factor V)
- FBXO31 (F-box protein 31)
- FER1L4 (fer-1 like family member 4 (pseudogene))
- FGF6 (fibroblast growth factor 6)
- FRMD8 (FERM domain containing 8)
- GABRA2 (gamma-aminobutyric acid type A receptor subunit alpha2)
- GJA4 (gap junction protein alpha 4)
- GLG1 (golgi glycoprotein 1)
- H2AC4 (H2A clustered histone 4)
- HCFC1R1 (host cell factor C1 regulator 1)
- HIF1AN (hypoxia inducible factor 1 subunit alpha inhibitor)
- HOXA10 (homeobox A10)
- IFNA14 (interferon alpha 14)
- IGFBP2 (insulin like growth factor binding protein 2)
- IL1R2 (interleukin 1 receptor type 2)
- KCND3 (potassium voltage-gated channel subfamily D member 3)
- KCNE1 (potassium voltage-gated channel subfamily E regulatory subunit 1)
- KIF1C (kinesin family member 1C)
- LAD1 (ladinin 1)
- LEF1 (lymphoid enhancer binding factor 1)
- LHX2 (LIM homeobox 2)
- LOXL3 (lysyl oxidase like 3)
- MAN1A2 (mannosidase alpha class 1A member 2)
- MAPK8IP2 (mitogen-activated protein kinase 8 interacting protein 2)
- MCM3AP (minichromosome maintenance complex component 3 associated protein)
- MTARC1 (mitochondrial amidoxime reducing component 1)
- NAG18
- NBL1 (NBL1, DAN family BMP antagonist)
- NR1I2 (nuclear receptor subfamily 1 group I member 2)
- PBX2 (PBX homeobox 2)
- PCDH11Y (protocadherin 11 Y-linked)
- PER3 (period circadian regulator 3)
- PLPP3 (phospholipid phosphatase 3)
- PPARD (peroxisome proliferator activated receptor delta)
- PRAMEF11 (PRAME family member 11)
- PRB1 (proline rich protein BstNI subfamily 1)
- PRSS53 (serine protease 53)
- PRSS8 (serine protease 8)
- PTGER3 (prostaglandin E receptor 3)
- REC8 (REC8 meiotic cohesin complex component)
- RPS6KA6 (ribosomal protein S6 kinase A6)
- SCAMP5 (secretory carrier membrane protein 5)
- SCAND2P (SCAN domain containing 2 pseudogene)
- SLC6A2 (solute carrier family 6 member 2)
- SLIT1 (slit guidance ligand 1)
- SMURF1 (SMAD specific E3 ubiquitin protein ligase 1)
- SPATA2L (spermatogenesis associated 2 like)
- SPOCK3 (SPARC (osteonectin), cwcv and kazal like domains proteoglycan 3)
- SRD5A2 (steroid 5 alpha-reductase 2)
- TANC2 (tetratricopeptide repeat, ankyrin repeat and coiled-coil containing 2)
- TAPT1 (transmembrane anterior posterior transformation 1)
- TCHH (trichohyalin)
- TEF (TEF transcription factor, PAR bZIP family member)
- TIMM8A (translocase of inner mitochondrial membrane 8A)
- TK2 (thymidine kinase 2)
- TM4SF1 (transmembrane 4 L six family member 1)
- TM4SF5 (transmembrane 4 L six family member 5)
- TMC7 (transmembrane channel like 7)
- TRD (T cell receptor delta locus)
- TRIM58 (tripartite motif containing 58)
- TSBP1 (testis expressed basic protein 1)
- TSFM (Ts translation elongation factor, mitochondrial)
- TULP1 (TUB like protein 1)
- VPS13A (vacuolar protein sorting 13 homolog A)
- WIZ (WIZ zinc finger)
- WSCD1 (WSC domain sialate O sulfotransferase 1)
- ZMAT4 (zinc finger matrin-type 4)
- ZNF549 (zinc finger protein 549)
- ZXDB (zinc finger X-linked duplicated B)

Decreased expression (98):
- SPATA20 (spermatogenesis associated 20)
- FHIT (fragile histidine triad diadenosine triphosphatase)
- LRRK1 (leucine rich repeat kinase 1)
- TRAPPC14 (trafficking protein particle complex subunit 14)
- AFDN-DT (AFDN divergent transcript)
- PPP1R3C (protein phosphatase 1 regulatory subunit 3C)
- NTHL1 (nth like DNA glycosylase 1)
- SEMA3G (semaphorin 3G)
- RGP1 (RGP1 partner of RAB6A GEF complex)
- KIT (KIT proto-oncogene, receptor tyrosine kinase)
- ARFGAP1 (ARF GTPase activating protein 1)
- CD3D (CD3 delta subunit of T-cell receptor complex)
- PACC1 (proton activated chloride channel 1)
- CNTN1 (contactin 1)
- USP27X (ubiquitin specific peptidase 27 X-linked)
- SPRYD7 (SPRY domain containing 7)
- TBC1D19 (TBC1 domain family member 19)
- OR1D2 (olfactory receptor family 1 subfamily D member 2)
- ACTR3B (actin related protein 3B)
- SOHLH2 (spermatogenesis and oogenesis specific basic helix-loop-helix 2)
- FAM204A (family with sequence similarity 204 member A)
- BEND5 (BEN domain containing 5)
- B3GNT1
- LZTR1 (leucine zipper like post translational regulator 1)
- MX1 (MX dynamin like GTPase 1)
- MBIP (MAP3K12 binding inhibitory protein 1)
- NCALD (neurocalcin delta)
- KAT2A (lysine acetyltransferase 2A)
- CRISPLD2 (cysteine rich secretory protein LCCL domain containing 2)
- LOC100286895 (cell division cycle 27 homolog pseudogene)
- METTL1 (methyltransferase 1, tRNA methylguanosine)
- MAGEF1 (MAGE family member F1)
- SETD6 (SET domain containing 6, protein lysine methyltransferase)
- ZFHX4 (zinc finger homeobox 4)
- JADE3 (jade family PHD finger 3)
- COL9A2 (collagen type IX alpha 2 chain)
- NINJ2 (ninjurin 2)
- EDAR (ectodysplasin A receptor)
- ZNF574 (zinc finger protein 574)
- RAB3IL1 (RAB3A interacting protein like 1)
- HYAL2 (hyaluronidase 2)
- ELP6 (elongator acetyltransferase complex subunit 6)
- TRIM45 (tripartite motif containing 45)
- ADA2 (adenosine deaminase 2)
- NSUN6 (NOP2/Sun RNA methyltransferase 6)
- LTBP2 (latent transforming growth factor beta binding protein 2)
- PIGH (phosphatidylinositol glycan anchor biosynthesis class H)
- JAM2 (junctional adhesion molecule 2)
- ISG15 (ISG15 ubiquitin like modifier)
- LSP1 (lymphocyte specific protein 1)
- FAAP24 (FA core complex associated protein 24)
- CEP72 (centrosomal protein 72)
- ZNF668 (zinc finger protein 668)
- ABCA7 (ATP binding cassette subfamily A member 7)
- RNF126P1 (ring finger protein 126 pseudogene 1)
- PNOC (prepronociceptin)
- SMUG1 (single-strand-selective monofunctional uracil-DNA glycosylase 1)
- FKBP9 (FKBP prolyl isomerase 9)
- ATP6V1G2 (ATPase H+ transporting V1 subunit G2)
- ZNF408 (zinc finger protein 408)
- ZNF778 (zinc finger protein 778)
- SIK1 (salt inducible kinase 1)
- CD180 (CD180 molecule)
- TBL3 (transducin beta like 3)
- RANBP17 (RAN binding protein 17)
- CCNT1 (cyclin T1)
- RAD54L2 (RAD54 like 2)
- SLC68A1 (solute carrier family 68 member 1)
- PTPN4 (protein tyrosine phosphatase non-receptor type 4)
- ANAPC2 (anaphase promoting complex subunit 2)
- FBXL6 (F-box and leucine rich repeat protein 6)
- FZD6 (frizzled class receptor 6)
- NXPH4 (neurexophilin 4)
- GRINA (glutamate ionotropic receptor NMDA type subunit associated protein 1)
- RIGI (RNA sensor RIG-I)
- NDE1 (nudE neurodevelopment protein 1)
- IFIT3 (interferon induced protein with tetratricopeptide repeats 3)
- IL4R (interleukin 4 receptor)
- KDM5C (lysine demethylase 5C)
- MUL1 (mitochondrial E3 ubiquitin protein ligase 1)
- GIT1 (GIT ArfGAP 1)
- SIGIRR (single Ig and TIR domain containing)
- DHDDS (dehydrodolichyl diphosphate synthase subunit)
- TEDC2 (tubulin epsilon and delta complex 2)
- ZNF280B (zinc finger protein 280B)
- ST7L (suppression of tumorigenicity 7 like)
- ZIM2 (zinc finger imprinted 2)
- ADAMDEC1 (ADAM like decysin 1)
- ZNF76 (zinc finger protein 76)
- FBRS (fibrosin)
- SUV39H2 (SUV39H2 histone lysine methyltransferase)
- CLDN7 (claudin 7)
- SLC35F6 (solute carrier family 35 member F6)
- ZC3H12A (zinc finger CCCH-type containing 12A)
- DPY19L1P1 (DPY19L1 pseudogene 1)
- FAAP100 (FA core complex associated protein 100)
- CDKL1 (cyclin dependent kinase like 1)
- PPDPF (pancreatic progenitor cell differentiation and proliferation factor)
